Organism: Rattus norvegicus
Source: Enrichr library Disease Perturbations from GEO
Set type: genes differentially expressed in disease samples or models against controls
Resource: http://www.ncbi.nlm.nih.gov/geo/

Up-regulated or higher (208):
Acta1, Actn3, Adig, Adss1, Aldoa, Ampd1, Anxa5, Asb2, Atf4, Atp2a1, Atp5f1a, Atp5f1b, Atp5f1e, Atp5mc3, Atp5mf, Atp5mk, Babam1, Banf1, Becn1, Bin1, Bola3, Calm1, Calm2, Cd74, Chchd10,
Ciao2a, Cisd1, Cisd2, Ckm, Ckmt2, Cops9, Coq9, Cox5b, Cox6a2, Cox7a2, Cox7c, Cox8b, Crip1, Ctsb, Cuta, Cyc1, Dcn, Dcun1d2, DDIT4L2, Des, Dhrs7c, Dph3, Eif1, Eif3g, Fbp2,
Fhl3, Flcn, Fn1, Ftl1, Fundc2, G0s2, Gaa, Gadd45gip1, Gapdh, Gpi, Grhpr, HBA1, Hbb-b1, Hmgb1, Hras, Idh2, Ifrd2, Iscu, Jsrp1, Jtb, Kif1c, Ldha, LOC100363838, LOC257642, Hba-a3,
Ndufs6, Rps2-ps42, Cox6b1, Hbb-bt, Lrrc20, Mcrip2, Mdh2, Me1, Micos10, Mrpl27, Mrpl54, Mss51, mt-Co1, mt-Co2, Mybpc2, Mybph, Myh1, Myh2, Myl1, Myl11, Mylk2, Myoz1, Ndrg2, Ndufa1, Ndufa10,
Ndufa12, Ndufa3, Ndufab1, Ndufb1, Ndufb11, Ndufb2, Ndufb4, Ndufb5, Ndufc1, Ndufs8, Ndufv2, Nr4a1, Ntmt1, Oaz1, Ociad1, Pcbp1, Pdk2, Pebp1, Pex13, Pfkfb1, Pfkm, Pgam2, Pgm1, Pgp, Phb2,
Phka1, Phpt1, Pigp, Pik3ip1, Pkm, Plpp7, Poldip2, Ppa1, Ppp1r1a, Ppp1r3c, Prdx3, Prdx5, Psap, Psmb5, Psme1, Psme2, Ptp4a2, Ptp4a3, Pvalb, Pygm, Rab28, Gatd3a, Ecpas, Rab5if, Rpl19,
Rpl22, Rpl23a, Rpl27, Rpl38, Rpl7a, Rplp1, Rps11, Rps13, Rps23, Rps28, Rps29, RT1-Bb, RT1-Da, Rtn2, Rxrg, Scn1b, Scn4b, Sdha, Selenow, Slc16a3, Slc25a12, Slc25a3, Slc25a4, Slc38a2, Smpd1,
Snx3, Sod1, Stbd1, Sumo1, Sypl1, Tcap, Tcea3, Timm23, Tma7, Tmem109, Tmem147, Tmem38a, Tmod4, Tnnc2, Tnni2, Tnnt3, Tob1, Tpm1, Trim35, Tuba4a, Tuba8, Txnip, U2af2, Ubb, Ubc,
Ubd, Ube2v1, Ubxn1, Ugp2, Uqcrb, Uqcrh, Uqcrq, Ybx3

Down-regulated or lower (392):
Abi3bp, Acadl, Acadm, Acadvl, Acat1, Aco2, Acsl1, Acsl6, Actc1, Actg1, Actn2, Agl, Ahnak, Akr1a1, Ank1, Ankrd1, Apool, App, Aprt, Arl6ip5, Art3, Atp1a2, Atp1b1, Atp2a2, Atp5mc2,
Atp5mg, Atp5pd, Atp5pf, Atp5po, B2m, Bccip, Bex1, Bgn, Bpnt2, Bsg, Btg1, Ca3, Cacng1, Cap2, Capns1, Capza2, Casq1, Casq2, Cat, Ccn2, Ccni, Cct4, Cd151, Cd164, Cd36,
Cd59b, Cd99, Cdkn1a, Cdkn1c, Cdo1, Cfd, Cfh, Cfl2, Clic4, Clk1, Cltc, Cmya5, Cnbp, Col1a1, Col1a2, Commd6, Cops2, Coro6, Cox4i1, Cox5a, Cox6c, Cox7a2l, Cox7b, Cox8a, Coxfa4,
Cpe, Cpt1b, Cryab, Csde1, Csnk2b, Csrp3, Cst3, Cycs, Dbi, Ddx3x, Dek, Dld, Dnaja4, Dynll1, Dynlrb1, Echdc1, Eef1a1, Eef1a2, Eef1g, Eif1ax, Eif2s2, Eif3e, Eif3h, Eif3m, Elob,
Eloc, Emc2, Emp1, Eno1, Eno3, Esd, Etfa, Etfb, Fabp3, Fabp4, Fau, Fbln2, Fcf1, Fh, Fhl1, Fis1, Flnc, Fmod, Fxyd1, Gabarap, Gbe1, Gdi2, Ghitm, Gipc2, Git1,
Glo1, Glrx3, Glrx5, Got1, Gpbp1, Gpc1, Gpx1, Grsf1, Gtf2a2, H1f0, H19, H3f3b, Habp4, Hadh, Hectd1, Hibadh, Hmgn1, Hmgn2, Hmgn3, Hnrnph1, Hnrnpk, Hnrnpu, Hsd17b10, Hsp90aa1, Hspa8,
Hspb1, Hspb3, Hspb6, Hspb7, Ids, Ifitm3, Immt, Ipo5, Ipo7, Ivd, Kcnc4, Kgd4, Klhl41, Kpna3, Lamtor2, Laptm4a, Ldhb, Lmcd1, Eef1a1l2, LOC100360491, LOC100362049, Smim30l1, LOC100912446, Micos13, Kiaa1191,
LOC679475, Cox7a1, Zfp106, Lpl, Lsm3, Luc7l2, Luc7l3, Lum, Lypla1, Marchf7, Matr3, Mcts1, Mdh1, Mef2c, Metap2, Mfap4, Mgp, Mgst3, Mlip, Mmadhc, Morf4l1, Morf4l2, Mpc1, Mrpl11, Mrpl18,
Mrpl33, Mrpl53, Msi2, mt-Nd2, Mtfr1l, Mustn1, Mybpc1, Myh3, Myh6, Myh7, Myl12a, Myl2, Myl3, Myom1, Myoz2, Nckap1, Ndufa11, Ndufa2, Ndufa5, Ndufa6, Ndufa7, Ndufc2, Ndufv1, Neb, Nedd8,
Nexn, Nid1, Nme2, Nnt, Nol3, Nrap, Pacsin3, Padi2, Pde4dip, Pdhb, Pdia3, Pdlim5, Pfdn1, Pfdn5, Phyh, Pi16, Pkia, Pmp22, Pnrc2, Pomp, Postn, Ppfibp1, Ppia, Ppp1cb, Ppp1cc,
Ppp2ca, Ppp3r1, Prdx1, Prm1, Psma1, Psma2, Psma3, Psma5, Psmb1, Psmb3, Psmb4, Psmb7, Psmc2, Psmc5, Psmd6, Ptma, Rab12, Rbm3, Rcan1, C16h10orf71, Rnaset2, Rnf115, Rpl10, Rpl10a, Rpl11,
Rpl13a, Rpl14, Rpl17, Rpl18a, Rpl21, Rpl23, Rpl24, Rpl26, Rpl29, Rpl3, Rpl31, Rpl36a, Rpl36al1, Rpl3l, Rpl5, Rpl6, Rps10, Rps14, Rps15, Rps15a, Rps16, Rps18, Rps19, Rps2, Rps20,
Rps21, Rps24, Rps25, Rps27, Rps3, Rps3a, Rps4x, Rps5, Rps6, Rps7, Rps8, Rps9, Rras, Rsrc2, Rtn4, Ryr1, S100a4, Schip1, Sdhb, Sdhc, Sdhd, Sec61g, Sem1, Serinc1, Serinc3,
Serpinf1, Sf3b6, Sfr1, Sgcg, Sh3bgr, Skil, Skp1, Slain2, Slc2a4, Slc44a2, Slmap, Sln, Smpx, Sncg, Snrnp27, Snrpg, Spag9, Sparc, Sparcl1, Srp14, Sspn, Ssr4, Stag2, Strn3, Sub1,
Sucla2, Synpo2, Sypl2, Tacc2, Tapt1, Tceal8, Tceal9, Tecr, Tfrc, Thbs4, Timm21, Tjp1, Tm9sf2, Tmed2, Tmem126b, Tnnc1, Tnni1, Tnnt1, Tnp1, Tomm5, Tpt1, Trim72, Tsc22d1, Tsc22d3, Tspan7,
Ttc27, Ttn, Tuba1c, Ube2d3, Uqcc2, Uqcrc2, Uqcrfs1, Vdac3, Vim, Wsb2, Xirp1, Ybx1, Yjefn3, Yme1l1, Zfand6, Zfp36l1, Zwint

Gene set: Neurogenic Muscular Atrophy C0270948 rat GSE2566 sample 396
Study: GSE2566
